Set: GSE197342 1 V 0 BERBERINE MOUSE
Species: Mus musculus
Database: Enrichr library RummaGEO DrugPerturbations 2025
Study: GSE197342
Set type: genes differentially expressed after treatment with a drug or compound
Resource: https://rummageo.com/

Up-regulated or higher (193):
Gramd2b Apol6 Psma1 Igf2bp1 Gpsm2 Acadl Ppef1 Ripk3 Plet1 Duox2 Bard1 APOBEC3H Apaf1 Clec4e Arid3a Tifa Dgat2 Noxo1 Nod2 Trim10 St8sia1 Slc25a48 E2f2 Hspa12a Cyba
Camk2b TP63 Sptssb Selp Angptl3 Chi3l1 Slc39a4 Acta1 Bhmt2 Ntn5 Dhrs9 Muc3a Rab8b Sh3bgrl2 Il1a Tac1 Il18bp Smpdl3b Tinagl1 Smad4 Spdl1 Dmbt1 Trim40 Prr13 Xdh
Sbno2 Tmem212 Ifit2 Myot Mcub Zc3h12a S100a8 Sidt1 Gch1 Ccrl2 Nckap5 Kcnk6 Cd14 Dnah12 Itga3 Tmem184c Pde9a Ltb4r1 Cldn9 Alas1 Krt84 Trafd1 Krt23 Tc2n H3c1
Ankdd1b Dtx3l Cd1d1 Fut2 Abcb11 Isx Osmr Ybx1 Kremen2 Tmem253 Dcp2 Rbm3 Galns Ltf Dmgdh Mmp8 Pfkfb3 Fpr1 H6pd Tpm3 Mmp7 Il1b Adgrf1 Slc25a31 Slc5a9
Vps37c Gpr84 Il17c Fam124a Prss22 Tlr2 Ido1 Cers3 Gsdmd Snx10 Tmc5 Ubd Casp3 Lgsn Psat1 Cerk Acod1 Cd38 Cwh43 Unc13d Spink6 Slpi Rnf19b Pglyrp1 Spag16
Nfkbiz Ncoa7 Duoxa2 B4galnt1 Egfl6 Sema6b Serinc2 Bpgm Socs3 Smim33 Elf3 Rel Epop Lrg1 Duoxa1 Ddah1 Gmppb Kctd5 LOC124904660 Scarb2 H2az1 Mfsd2a Ptk6 Adora2b Psmb8
Galnt12 Csf3 Ncstn Wfdc12 Cfh Retnlb Trim15 Micall2 Tnf Lgmn Sppl2a Draxin Il4ra Prex1 Nsf Arl1 Il6 Slc49a4 Ak4 Lpcat4 Nos2 Steap4 Lgals3bp Rrm2 B3galt5
Lbp Ubald2 Agps Tmem139 Lpo Ly6e Ttc22 Ccr2 Rrbp1 Thpo Capg Mx1 Tmem181a Tmsb10 Mmp28 Kif23 Prdm1 Cd47

Down-regulated or lower (108):
Abi3bp, Adamdec1, ADH1C, Afap1l2, Afm, Aldh3a1, Angptl2, Angptl7, Ankrd40, Ano2, Ano4, Bicd2, C1qtnf3, Ca2, Cables1, Cd207, Cd99l2, Cdh26, Cdkl1, Cela1, Chpt1, Ciart, Cimap1b, Clec14a, Cobl,
Col8a2, Colec10, Crim1, Crip1, Ctsf, Cttnbp2, Cys1, Dio1, Dpyd, Eno3, Enpep, Enpp2, Ephx1, Esrrg, Exosc6, Fat4, Filip1l, Fkbp9, Flrt1, Fras1, G6pc2, Glt8d2, Gp6, Grin2b, Hepacam,
Hexb, Higd1c, Htr1d, Igfbp2, Igfbp3, Igfn1, Il15, Insrr, Iqcg, Irf4, Itih2, Kcnf1, Kif6, Klk15, Maob, Mme, Mmp17, Naaladl1, Niban1, Nr1i3, Nxpe2, Nyap1, Ogn, Osbpl6, Per2,
Pfkm, Plbd1, Ppp1r1a, Pyroxd2, Rcan2, Reep6, Rftn2, Rnf212, S100g, Sdc2, Sh3bgr, Shisa2, Shisal1, Slc20a1, Slc24a3, Slc26a2, Slc30a10, Slc37a2, Slc46a1, Slc7a8, Smpx, St8sia5, Stac, Sun2, Sycn,
Tppp, Tppp3, Tymp, Ugdh, Vkorc1, Wdr93, Wdtc1, Wnt8b
